GSK3B knockdown 96h HEPG2
Homo sapiens, Enrichr library L1000 Kinase and GPCR Perturbations

Set type: genes differentially expressed after knockdown, knockout, mutation or overexpression of the named gene
Resource: https://clue.io/

Up-regulated or higher (300):
EPN2, SOX2, TBX6, GRIN2B, LAMA1, ARHGEF15, E2F4, RPS28, OR7C1, RPS6KA6, KCNJ9, CHRM5, USP49, SAMD4B, TTC21B, MAU2, ZNF460, RPL7A, LOC100093698, KHDRBS2, DISC1, OCLM, AQP2, PVT1, GUCY1A2,
SIKE1, OR2B6, GPR75, LGALS13, OSBPL7, SETD4, PACC1, CACNG5, LINC00574, CHST10, SLC12A3, KRT83, ZNF528, CDK5R1, PCDHGA8, PIK3C3, AMOT, LOC730227, DLGAP2, COQ8B, KCNJ5, TIMM8A, GSTCD, YWHAH-AS1, DDR1-DT,
MKRN3, TNNI3K, ZNF8, RIC3, KIAA0509, LAMB4, ZNF287, SLC25A30, ARK2N, CALCR, CLDN17, AVPR1B, MAGI2, CPLANE2, RPS10, OR1F2P, TRPC7, ONECUT1, OR2C1, EMX1, KANK3, SRGAP3, TCP10L, PLAAT2, SP2,
ETAA1, NCR2, ZNF235, GDAP2, FGFR2, ZNF79, ATXN8OS, EFR3B, ADNP, CASR, TPT1, RPS4X, RPS14, HHLA1, RPL27, DNAH2, ZIC4, GPATCH2L, CHRNE, TAS2R13, TECTA, MTMR10, ARHGEF4, NHLH1, SLC4A5,
SLC39A9, OSBP, G6PC2, GNRHR, SMAD5-AS1, STRN, RNF185, SIPA1L3, KIR2DS4, CEP41, RDH8, CBL, KCNJ1, RRH, RHO, OR7E24, RASGRF1, RPS23, DRP2, CRYGA, GOLGA6A, RFX3, SLC8A1, CETN1, GCK,
ZBED4, TLL2, IL21, HECW1, DIAPH2-AS1, IFNA7, SIK2, F2RL3, CFAP74, HCN4, EPHA5, ADAMTS20, TAF4B, OR2S2, FAN1, SCAND2P, MTRF1L, SUPT7L, PSG7, GLP1R, MID2, TAPT1, PSG6, MYO7B, IFNA4,
KLF8, OR1E1, MED25, PRDM9, BCL9, FSTL4, CDK20, LPAL2, DCLK2, TPMT, CDC5L, RHPN1-AS1, OR2F1, ELK1, ENGASE, KCNMB2, LINC00474, TACR2, NPY4R, IFT70A, TAF1C, WARS2, PI4KB, SIRT4, DTX3,
IFNA16, TAF6L, SLC2A11, ZNF324, PRKACA, SLC5A5, EPM2A, DMC1, PTPN1, NFKB2, AP3M2, WNT2B, BAIAP2, TAS2R14, BTRC, SMNDC1, KIR3DL1, ADCK2, ACKR5, FLJ11292, CCDC57, SLC34A1, DNAH3, CNTN2, GPR3,
SCIN, DELEC1, KIR3DS1, MED31, ADAMTS6, EYA3, RPL9, SDHB, APBB3, RNF208, SLC5A4, TET3, LOC100507164, TBX5, GPR50, LOC647070, C3orf36, NMBR, PCDHB1, TCF20, DMWD, NPHP1, PDZD7, PMS2P4, ADPRH,
SPIN2A, CRHR2, EDA2R, ATF6B, TAS2R16, TJAP1, EDA, TMEM143, PCNX2, MTNR1A, KIF17, GRIN2A, ADAM5, H3C12, MTHFSD, FBXO42, KLHL20, IQCK, NXF2, TNKS, LUZP4, KCNB2, MAN1A2, TAS2R4, SNX29,
ALPG, DRD2, IFNA21, SLC30A4, CDK10, KCNA1, ZFR2, LOC100131510, PEX5L, RTL8A, CYP2U1, DRC4, NF1, PSG1, IL25, ZC3H7B, TAS2R8, ITFG1, GABRA4, ALX3, HYDIN, PFKFB2, PPBPP2, VN1R1, CFAP70,
FLT4, ZNF816, ZNF695, SH3GL3, SLC19A4P, KIR2DL4, OR52A1, RPAP2, IFT38, LRRC37BP1, LOC100130331, GRM7, NPVF, GRIK1, ULK1, GRM5, NDUFA5, CCDC30, TRAPPC13, NR2C1, INE1, COX10, DLX4, PPFIA2, ATP6V0A2

Down-regulated or lower (300):
GLRA1, PTGDR2, KLK15, RSU1, EVI5, TADA3, SRRD, NISCH, SFI1, HTR1D, KCNC2, PRKAR1B, NEDD8, APC2, WNT1, CAPN10, EXOSC2, CTNNBL1, RBBP9, ZNF771, RIN1, CDK13, LILRA1, OPRL1, CDKN2D,
TUSC2, TBL3, ATXN7L1, RANBP1, CTDSP1, NKX2-8, GAPDHS, ASMT, PHKA1, LDLR, CCIN, NEUROG3, IL3RA, ENTPD2, MYOG, MATN4, SNRNP200, MRPS12, SIVA1, LYL1, PSPN, FOXC2, RASGRP2, SIGLEC8, PIN1P1,
RPP30, GNL3, CCDC70, DOK3, PRKAA2, GTF2A2, RRP7A, CRYBA1, RARA, IGH, NOL10, LIMK1, OGG1, JAK3, AP5S1, ACTB, NDUFAF5, LOC399904, PCYT1B, BRSK2, TBC1D13, SLC49A3, RCC1L, DNAJC8, DKFZP434A062,
ABCB11, DDX28, GALK1, ACOT8, GZMM, QTGAL, NME6, UFSP2, FLJ13224, SGF29, EIF6, ANXA7, FOXD2, MCFD2, ELOA2, DDX23, EXOG, NAGLU, ETV7, VPS53, GK3, CRACDL, MPIG6B, GDF15, PCDHA10,
PHF24, ATP2B3, TNFRSF4, MDFI, CALM2, SIX5, ZNF234, FOXD3, RBP3, OR10C1, RBL1, MVD, EBF2, HCN2, SCLY, VWA7, BTD, PURG, SSTR1, DRD4, GLMN, AIMP1, LHX5, PTGER3, LILRA5,
PCBP3, AKAP8, KAZALD1, KNL1, SQSTM1, UBE2D1, AGPAT2, CSF2RA, HTR7P1, LINC01711, ANP32CP, TNK2, CEP250, RPS6KB2, CT62, POU3F4, IZUMO4, FNDC8, FBXO24, MCRS1, MUSK, GDAP1L1, HTR1A, PRDM8, SCAND1,
NPAS1, CDKAL1, RRP1B, KISS1, FOXB1, CHRNA4, LRRC3, NOP14-AS1, TRD, CEMP1, ABCC9, BLTP3B, SHH, CACNA1E, APAF1, B4GALT1, SARDH, NUP188, AVL9, PPP2R5A, ERG, NECTIN1, TPM1, PCMT1, NRDC,
IGFLR1, PPP2R3C, COPB2, EEF1AKMT2, GPR107, EFNA2, TEF, ERCC2, DHX34, FUT7, ACHE, ST3GAL2, CES1P1, TNFRSF25, BOK, KCNQ1DN, VIPR2, SLC6A11, LOC100131532, CCDC85B, DNAJB12, CPLX2, PDLIM5, CCAR2, PITX3,
NTN3, LFNG, KSR1, TRPC4AP, APOBEC3F, OPRD1, POFUT1, SCT, KCNK7, OR2H2, REEP5, CHRD, SSTR5, DOC2A, OR11A1, ARIH2, MYCNOS, SMIM2, TOMM22, EGLN2, BRF1, MRPL28, GPR68, SLC18A3, TBL1Y,
PSME2, TSKS, TRBC2, TONSL, MTSS2, HTT, MAPK4, GPR37L1, IRGC, PARD6B, DCAKD, OR3A2, ATP1B4, DUS4L, PTPN12, CFAP410, LTB4R, FOXL1, GET1, CINP, SKP1, C22orf31, PDIA2, MAST1, IKZF4,
CRYBG2, DUSP13B, GFER, ZBP1, ETV2, WDR25, CABP2, IGF2-AS, CLTC, TRGV5, PDX1, NPPC, AP4S1, CACNB1, LTB4R2, FAM182A, PSMG1, ABCB8, DUX4L8, MED18, ARSD, OSGIN2, GRK6, FOXN1, CYP20A1,
SCN5A, AKAP4, SPTAN1, COA1, NELFB, CBARP, NCLN, THRAP3, PSMB5, ZBTB7B, LCAT, H2AC4, SLC12A4, UCN, IQSEC2, CAMKK2, HGC6.3, RBMXL2, SBF1, TSR3, CGGBP1, ASIC4, ADRA1D, STMN3, LILRA3
